3d GFZ
Rattus norvegicus, Enrichr library TG GATES 2020

Set type: genes differentially expressed in rat or human cells and tissues after a compound
Resource: https://toxico.nibiohn.go.jp/english/

Genes (645):
2610008E11Rikl, Abca8, Abca8a, Abcc2, Abcc3, Abhd1, Abhd16a, Abhd2, Abhd4, Abhd5, Abi3bp, Ablim3, Abtb3, Acaa2, Acacb, Acad10, Acad11, Acadvl, Acat1, Acat2, Acbd6, Ackr3, Acly, Acmsd, Aco1,
Aco2, Acot1, Acot2, Acot3, Acot4, Acot7, Acot8, Acot9, Acsl3, Acsm2, Acsm5, Acss2, Adam22, Adcy10, Adgrf5, Adgrv1, Adh1c, Adh4, Adh7, Adig, Adora2b, Agpat3, Aig1, Akr7a3, Alcam,
Aldh1a1, Ang, Angptl4, Anxa7, Ap1s2, Apcs, Apip, Apoa4, Apoc4, APOO-PS, Aqp3, Aqp7, Aqp9, Por, Arhgap11a, Arhgap24, Arhgef28, Arl15, Arpin, Arpp19, Asb5, Aspm, Ass1, Atf5, Atp11c,
Atp2b2, Atp5if1, Aurka, Aurkb, Avpr1a, Awat1, B4galt5, Bbs2, Bex3, Bmf, Bmp5, Bmp8a, Bub1, Bub1b, C1S1, C2cd2l, C2h4orf46, C8h11orf65, Ca3, Cabcoco1, Cacna2d3, Caprin1, Cavin3, Ccdc62, Ccna2,
Ccnb1, Ccnb2, Ccno, Cct8, Cd163, Cd276, Cd46, Cdc20, Cdca2, Cdca3, Cdca8, Cdkl2, Cdkn3, Cdo1, Ceacam1, Cemip, Cenpf, Cenpk, Cenpn, Cenpq, Cenpw, Cep70, Cgref1, Chchd6, Chd1l,
Chic1, Chrna2, Cidea, Cited2, Cks2, Clcn6, Cldn14, Clec14a, Clec2d2l2, Clmb, Colq, Cnpy4, Coa5, Coa7, Col14a1, Col3a1, Col5a2, Col6a1, Col6a3, Col8a1, Colec12, Commd6, Comp, Coq10a, Cotl1,
Cpq, Cpt1a, Cpt1b, Cpt2, Crat, Crebzf, Crem, Crot, Cry1, Csrp1, Csrp2, Ctf1, Ctps2, Cyb5b, Cyfip2, Cyp17a1, Cyp1a2, Cyp2d4, Cyp2j4, Cyp2t1, Cyp39a1, Cyp3a23-3a1, Cyp4a1, Cyp4a3, Cyp4b1,
Cyp51, Cystm1, Dab1, Dact2, Dcn, Dctn1, Dctpp1, Ddah1, Ddx60, Decr1, Decr2, Dhcr7, Dhrs13, Dhrs4, Dlgap5, Dpyd, Dsn1, Dstl1, Dtymk, Dusp6, Dut, Dyrk2, Ecd, Ech1, Eci1,
Eci2, Ecscr, Ect2, Ednrb, Ehhadh, Eif1b, Eif2b3, Elapor1, Elovl6, Eml4, Enc1, Enpp1, Epb41l5, Epcam, Epha3, Ephx1, Ephx2, Erg28, Ergic1, Ermp1, Ero1b, Espl1, Extl1, F5, Faap20,
Fabp2, Fabp4, Fabp5, Fads1, Fads2, Fasn, Fbxo46, Fcna, Fdft1, Fdps, Fez1, Fgfr2, Fgl1, Fhit, Fmo1, Foxa2, Foxa3, Fry, Fsaf1, Fzd4, G6pc2, Gadd45a, Gale, Galk1, Gar1,
Gas6, Gcdh, Gde1, Gdf15, Gfra3, Glyatl2, Gm2a, GM4961, Gmnn, Gnai3, Gnat3, Gpc4, Gpcpd1, Gpr108, Gpt2, Gramd2b, Gsta3, Gstp3, Gtf2f1, Gucy1a1, Gucy1b1, Gulo, H2ax, H2az1, H6pd,
Hacl1, Hadha, Hadhb, Hao2, Haus4, Haus7, Hdc, Hdhd3, Hdip1, Hectd1, Hes6, Hexim1, Hgd, Hibch, Hip1, Hlcs, Hmgcl, Hmgcr, Hmgcs1, Hmgcs2, Hmgn2, Hmgn3, Hmmr, Hnrnpa1, Homer1,
Hpf1, Hsd11b1, Hsd17b4, Hsd17b7, Hsdl2, Htatip2, Hyal3, Hycc2, Ica1, Id4, Idi1, Ifitm3, Ift25, Igf2bp3, Igfals, Igfbp2, Igfbp3, Igfbp4, Il33, Immt, Inhba, Inhbc, Inhbe, Inpp1, Insig2,
Isg20, Isyna1, Itih1, Jpt1, Jun, Jund, Rerg, Kif11, Kif18a, Kif20a, Kif20b, Kif22, Kif23, Kifc1, Klf11, Klf13, Klf9, Knstrn, Krt18, Krt87, L3mbtl3, Lactb2, Lama2, Ldb2, Cdk1,
Lgals2, Lima1, Lin7a, Lmna, Lmnb1, LOC100912469, LOC102550606, LOC102554026, LOC134484068, Lox, Loxl2, Lpcat3, Lrp3, Lrpprc, Lrrc51, Lrrfip1, Lss, Ltbp1, Ltc4s, Lum, Lysmd2, Lyst, Maf1, Mapkapk3, Marcks,
Mboat1, Mcrip2, Me1, Metap1d, Mgat4b, Mgll, Mgp, Mims2, Miox, Mki67, Mlc1, Mlycd, Mmd2, Mmp14, Mnd1, Mrpl49, Msmo1, Mterf2, Mvd, Mvk, Myh10, Myo1b, Myo5b, Nabp1, Nap1l1,
Nat8, Nat8f4, Nbn, Nceh1, Nde1, Nectin3, Neu2, Neurl3, Nfat5, Nfe2, Nhej1, Nif3l1, Nim1k, Nipal2, Npdc1, Nr1d2, Nr1i3, Nsmce1, Nt5e, Nudt6, Nuf2, Nusap1, Oaf, Orc3, Otub2,
P2rx7, Palmd, Pamr1, Pank1, Papss2, Parpbp, Parvb, Pbk, Pck2, Pcp4l1, Pdcl3, Pde4b, Pdgfra, Pdk4, Pdp2, Pdzph1, Per2, Pex11a, Pex19, Pgrmc2, Pklr, Pla2g4a, Pla2g6, Plcxd2, Plek2,
Plekhb1, Plgrkt, Plin3, Plin5, Plk1, Plk4, Plpp2, Pmepa1, Pmm1, Pmvk, Polg, Polg2, Rpa2, Pon3, Popdc2, Ppcs, Praf2, Prc1, Prcp, Procr, Prodh1, Prr12, Prss32, Psma7, Psmd14,
Pspc1, Pter, Ptgis, Pth1r, Ptprf, Ptprk, Ptprm, Pttg1, Pxdn, Qpct, R3hdm2, Rab30, Rab7a, Racgap1, Rapgef4, Raph1, Rbms3, Rbp2, Rfc4, Rgs16, Rhof, Rmdn2, Rph3al, Rrs1, Rtn4rl2,
S1pr1, Sapcd2, Sat2, Saxo6, Sbspon, Scd, Scpep1, Sdc1, Selenop, Serf1, Serpina11, Serpina4, Serpina7, Sesn2, Sez6, Sgcb, Shcbp1, Siral2, Ska1, Slc13a4, Slc16a13, Slc17a2, Slc1a2, Slc22a5, Slc25a20,
Slc25a23, Slc25a42, Slc25a48, Slc26a1, Slc27a2, Slc28a2, Slc2a5, Slc30a7, Slc35d2, Slc38a3, Slc39a4, Slc39a8, Ca1, Slc46a1, Slc4a4, Slc66a3, Slco1a4, Slco1a6, Slco1b2, Slfn5, Smarca2, Smc4, Smco4, Snrnp48, Snx10,
Sorbs1, Xdh, Sorl1, Spa17, Spag5, Spc24, Spc25, Spg7, Spmip11, Sqle, Sri, Srxn1, St3gal1, Stac3, Stard13, Stard5, Steap4, Stk24, Suclg1, Sugct, Sult1c2a, SUPT3, Tacc3, Tcea3, Tcerg1,
Tcf19, Tcf21, Tcn2, Tent5a, Tent5c, Tfcp2, Tff3, Tfpi, Thnsl2, TIC1, Timcc, Timm10b, Timm17a, Timp2, Tk1, Tkfc, Tlcd1, Tmed3, Tmem106b, Tmem120a, Tmem14c, Tmem163, Tmem164, Tmem263, Tmem38b,
Tmem47, Tmem50b, Tnfrsf12a, Tob2, Topbp1, Tor3a, Trim2, Trim37, Trim59, Trmt6, Tsc22d1, Tspan33, Tspo, Tspyl4, Tsx, Ttc38, Tubb4b, Tubb5, Tubb6, Tusc3, Tyms, Tyro3, Ube2c, Ube2s, Ube2t,
Ugt2b34l1, Usp9x, Vegfb, Vnn1, Vps36, Vwa8, Wdr89, Wfdc1, Wfdc21, Wfdc3, Wipf1, Xiap, Xpnpep2, Ypel3, Ywhaq-ps1, Zdhhc14, Zdhhc2, Zfp385a, Zwilch, Zwint
